# MGS499 Human male quad oesophegal gastric or pancreatic cancer v cancer free postoperative GSE34111

Organism: Homo sapiens
Source: Enrichr library SysMyo Muscle Gene Sets
Set type: genes differentially expressed in disease samples or models against controls
Resource: http://sys-myo.rhcloud.com/

Up-regulated or higher (207):
REG3G, DUSP9, PNMA3, SCIMP, ZNF425, LINC00486, ZNF681, MST1L, LDOC1, GSTT4, RP11-472K22.1, RP11-168P8.3, TSSK4, NKG7, LINC01134, H1-8, AC018755.16, RP11-5P15.1, RP11-383C5.3, RP1L1, LCN2, MCHR1, PRAP1, NXF5, USH1G,
CYP2B6, H4C9, LEMD1, MIR205HG, TMSB4Y, CLDN19, ADRA2B, CFAP100, NULL5, POU5F1P3, TEX101, OR10H1, CTD-2130O13.1, RP11-276H7.2, LINC00928, CIB3, MYRF, RP11-142C4.6, AC112198.1, XRCC3, ISM2, RP4-530I15.6, CPNE9, FAM9C, SLC6A17,
PCP4L1, EDN2, NHERF4, RP11-404O13.1, SLC52A1, RPS11P1, TEX22, C20orf203, VAX2, C7orf33, NPAP1, RP11-258F1.1, CYP4A22, OGDHL, DEGS2, CDIPTOSP, SCGB3A1, RP1-63G5.8, CHP2, RP11-463O9.2, DEFB122, ZNF707, KB-1836B5.1, NALCN, LINC01271,
HELZ2, CTA-268H5.14, SACK1F, RP5-915N17.11, PRDM12, MATN1, RP11-553A10.1, S1PR5, RB1-DT, ZMYND10, GARIN4, BCL11B, RP11-480I12.9, ACAN, SSX5, CCL24, INPP5D, RP11-403P17.4, LINC01192, RPS17P5, KCNN1, RP11-36B6.1, DLX4, RP5-1116H23.1, BDKRB1,
ODF1, RP11-395B7.2, ZNF843, GS1-124K5.13, CIMAP1A, FAM24A, PLEKHG4B, MYO15A, FHAD1, LINC00421, ADAMTS14, CCDC187, CROCCP2, KCNT1, NDOR1, LINC00242, LINC00705, TTLL10, RP3-395M20.9, CHCT1, PRRX2-AS1, PLCB2, NR5A1, RP11-540K16.1, IRX4,
LINC02600, TICRR, CITF22-49D8.1, RP11-111I12.1, SHISAL2A, EPO, CTC-526N19.1, FAM215A, KCNJ4, DLGAP3, AC093375.1, KRTAP4-3, RP11-626I20.3, RP11-54O7.3, KRT77, KCNN4, SLC39A5, MYEOV, LINC02585, AC093326.2, LINC01180, ALOX12P2, LINC00957, HOXD9, RP11-960B9.2,
GUCA2A, MNMIP1, MYCNUT, F5, CTRB2, CA5A, GJB3, MAP1LC3B2, P2RX3, AZGP1P1, CTB-58E17.5, C20orf181, H1-4, BTF3P11, SPATA31F3, GRIK1-AS1, BICDL2, VIL1, SNHG7, DNAH7, CLU, LYZL4, KLC3, CRB3, TBX6,
CDCP1, AC011343.1, PBX4, AC012456.3, RP11-475D12.2, C22orf15, RP11-513O17.3, CLEC4G, DLGAP2, GRB7, DCAKD, RP11-527N22.1, CEACAM3, EXOC3L2, RP5-1033E15.3, SACK1C-AS1, POU4F3, FUT2BP, AGAP2-AS1, RP11-1072C15.6, RTP5, HOXD10, AC007787.2, SRARP, ERN2,
STPG3, MARCHF11, ADAM21, WWC2-AS2, PATE1, DEFB1, ANHX

Study: GSE34111
